Gene list: MAP4K4 knockdown 96h HT29
Species: Homo sapiens
Database: Enrichr library L1000 Kinase and GPCR Perturbations
Set type: genes differentially expressed after knockdown, knockout, mutation or overexpression of the named gene
Resource: https://clue.io/

Up-regulated or higher (300):
VRK3, RAX, MTFR1, CCDC144A, CCDC134, CHRNA6, TREX2, PPY2P, ADCY10, CACNA1S, OTOF, ZNF205-AS1, GJA9, ST6GALNAC2, ABCD1, ZNF79, ZNF227, XCR1, LOC257152, SCNN1G, ECH1, ZNF440, SZT2, KSR1, CNGB1,
KIF25-AS1, EVC, MTHFSD, DELEC1, HOXD9, GPBP1L1, IRGC, KCNK13, TRBC2, PCDHGA11, SCN4A, SIX5, ZBTB33, FOXD3, ASCL2, PRICKLE3, SOX14, DNM1, SLC7A4, DNAJC4, CPLANE2, RPL37, KDM4A, LOC145678, BMP8B,
RPS27A, ARFGEF1, SESN1, EFNA2, TMEM143, MINDY2, LOC100130331, PNLIPRP2, MSH3, ZNF343, TRMO, TAF4, PKLR, ANKRD26, TNXB, CASP10, ASB4, LLPH, LBX1, SLC28A2, OPRD1, RPS20, NRDE2, CATR1, GPKOW,
UNC5C, H3C6, GRIP1, FBXO24, SLC25A30, CRYBB2, TNP2, ZFYVE9, BPESC1, CCDC40, GPR135, GRTP1, CFAP46, RAD17, CHMP6, RPS19, BCO1, MSH4, CRHR2, SMPD2, KLHL9, TACR2, PBXIP1, MTHFD2, FBP2,
POPDC2, AKAP11, RAP1GAP, PRDM10, SLCO5A1, OR3A2, SPEF1, G3BP1, HYDIN, CCDC70, FAABTP, RAB9BP1, PRX, WDR25, TRMT9B, TEX41, KCNA6, SEC14L4, ZFP64, ZSCAN5A, HES2, LUZP2, SOCS3, CATSPERG, HCG9,
CCR8, PVT1, LINC00472, TBX2, CTAGE11P, KLK15, CACNA1E, PEX16, B3GALT1, RECQL5, ZNF80, PHAF1, LCT, CCDC121, TMEM238L, ZNF814, THNSL1, ERC2-IT1, NAT9, SNTG2, OR2W1, ARMC9, NOS2, TUBGCP2, FGF8,
ETV1, ALOX15, RNF2, PASK, BTN2A2, SCRT1, ART4, MRPS18C, NPBWR2, SLC4A10, PLA2R1, KRTAP4-7, GOLGA6A, PIGO, FCHSD2, TBX1, EXOC6B, HGH1, RBBP9, PYGO1, ADPRH, CCDC85B, HNF1A, PHTF2, LCOR,
ATXN3L, NAGLU, ADAMTS20, CAPN11, MRM1, OR3A1, TTC12, H4C6, SHH, TTC22, NEUROG2, FGF22, RPS24, FGFR2, CREBL2, FOXL1, ZNF154, LRRC23, MYCT1, SLC24A1, C10orf95, BMP8A, RPL13, CRACDL, MAP2K5,
HADH, FOXO3, ADGB, XYLB, LAMTOR2, PCDH11Y, CHST5, ZBTB40, ETV3, ZSCAN12, FNDC11, SEMA4G, ZNF224, TRPM1, MMP19, BTN2A3P, RPL3L, MTAP, SYNE2, PLA2G2F, CCT8L2, H2BC11, ZFP2, TMEM94, LARGE1,
ELOA2, SLC9A2, TAS2R8, HCRTR1, TREH, LRRC3, SLC13A2, PCDHA10, HOXA6, RLBP1, ESRRB, GTPBP10, TTLL5, ETV2, HEMK1, S100A6, BRF1, MCPH1, DRD4, SHANK1, RBM12B-AS1, ZC2HC1C, RBMXL2, MBL1P, FNDC8,
SSX7, LY6G6E, SLC5A4, CBR1, TLX3, KLHL12, TRPC5, LY9, GPR25, GDNF, DSTYK, KIF16B, CDK5R1, PTH, IGFBP3, IL9R, PPP1R2C, MCF2L-AS1, FZD9, GRIN2D, B9D1, SCARB1, H4C7, ZNF235, NPAS2,
DUSP21, GSC2, MCHR1, SLC45A2, RIBC2, GIP, HTR4, FSCN2, KIAA0319L, SMG7-AS1, PDX1, EVL, AP4E1, VAC14, ZNF41, ABCC5, SPSB1, KIF5C, ERC1, ANKMY1, HNRNPU, PFKFB4, PPEF2, AMELX, WNT6

Down-regulated or lower (300):
ACKR5, ADAM18, ADAM22, ADCYAP1, ADGRE3, ADGRF1, AFG2B, AGO4, AIPL1, ALK, ALOX12P2, ALOXE3, ANKS1B, ANP32CP, APAF1, APBA1, APBB1IP, APC2, ARHGAP26, ARHGEF12, ARK2N, ASCL3, ATAD5, ATG10, ATG16L1,
ATP11A, ATP2C1, ATP6V0A2, B4GALT1, BAZ2A, BIRC5, BLTP3B, BRCA1, BRD7P3, BTBD8, C13ORF41, C14ORF56, CACNA1G, CADM4, CADPS, CAMKK2, CAMSAP1, CARD14, CASP3, CBLN1, CBX5, CCDC30, CD244, CD320, CD5L,
CD84, CDC14A, CDC25B, CDC25C, CDH15, CDH9, CDKN2D, CEBPB, CENPO, CEP152, CGGBP1, CHAF1B, CHRD, CHRNA10, CHRNB4, CHRNG, CHST8, CNGB3, CNOT9, CNTN2, CORO7, CRHR1, CRYGB, CST8, CTNNA1,
CYP2U1, DCC, DDX10, DGCR5, DIS3, DLX4, DLX6, DMC1, DNM1L, DOCK5, DYM, DYRK1A, EEF1A1, EEF1G, EIF4G2, ENOPH1, EPS15L1, ERP44, EWSR1, EYA3, FAM204A, FANCA, FAXDC2, FBXO11, FBXO22,
FMO6P, FRMPD4, FSTL4, GABRA6, GCNT4, GDAP2, GFER, GLRA1, GMEB1, GNAI3, GNB3, GNG13, GNGT1, GPATCH2L, GPR45, GPR75, GRIK1, GRIK3, GRIN2C, GRM1, GRM8, GSTCD, GTF2A2, H2AC4, H2AP,
H3-4, HCG4B, HECW1, HIRIP3, HLA-DRB4, HR, HS3ST3B1, HSD17B10, HYAL3, IFNA1, IFNA2, IFNA21, IFNA4, IFNA6, IFNA7, IKZF2, IL23A, IMPG2, INKA2, ITGA2B, ITPK1, KCNA10, KCNC2, KCNJ9, KDM5A,
KLF17P1, KLHL25, KRTAP2-4, LAP3, LILRA1, LINC00652, LOC441204, LOC57399, LOC730227, LPAL2, LRP2BP, LRRTM2, MAGEC3, MAP6D1, MAPK13, MAPK4, MAPK8IP2, MAS1, MCM3AP, MIA2, MPIG6B, MPL, MPP2, MPPED1, MTF1,
MTHFR, MTNR1B, MYO3A, MYO7A, N4BP2L2-IT2, NCAPH2, NCR1, NDST4, NEUROG1, NKIRAS2, NOP14-AS1, NRAS, NRF1, NSUN7, NUP54, NUP88, OGG1, OR2B2, OR7A10, PAK6, PAX9, PCDH11X, PCDHB12, PCSK7, PCYT1B,
PDC, PDE1B, PDPK1, PGAM1, PHF24, PHLDB1, PIK3C3, PIK3R5, PKD1, POLG, PPIA, PPP2R1B, PRDM4, PROZ, PRSS22, PSG11, PSMD2, PSME1, PTAFR, PTGER3, PTPRJ, PWP2, QRICH1, RAB27B, RAPSN,
RARA, RASGRF1, RBM5, RGSL1, RIMS3, RNH1, RPL21, RPL23A, RPL27, RPL30, RPL39, RPL7A, RPS10, RPS12, RPS14, RPS18, RPS23, RPS28, RPS3A, RPS4X, RPSA, RUNX2, RXRB, SART3, SBNO1,
SH3BP2, SH3PXD2A, SIGLEC6, SIGLEC7, SIGLEC8, SIRPB1, SKP1, SLC12A4, SLC18A1, SLC2A4, SLC5A6, SLCO1A2, SMC4, SNX6, SOCS7, SPDEF, SPINT3, SRCAP, SRF, SSTR4, ST8SIA3, TAOK2, TAS2R14, TAS2R4, TBC1D30,
TBL1Y, TCP10L, TFDP3, THPO, TIMELESS, TLX1, TNFRSF21, TRGV5, TRIM62, TRPC2, TUBA1B, TUBA1C, ULBP1, URB1, USP19, WNT16, WSCD2, XIAP, XRCC6, ZBTB7A, ZIC4, ZNF287, ZNF3, ZNF668, ZPR1
